Gene set: CPC006 A375 6H-BRD-K45399554-10.0
Species: Homo sapiens
Database: Enrichr library LINCS L1000 Chem Pert
Set type: genes differentially expressed after treatment with a drug or compound
Resource: https://clue.io/

Up-regulated or higher (7):
DICER1, NOTCH1, MELK, ANK2, HSPH1, C5, DSG2

Down-regulated or lower (1):
ITGA2B
